Gene list: CPC013 HT29 6H-hy-10992-10.0
Species: Homo sapiens
Database: Enrichr library LINCS L1000 Chem Pert
Set type: genes differentially expressed after treatment with a drug or compound
Resource: https://clue.io/

Up-regulated or higher (46):
- CCZ1 (CCZ1 vacuolar protein trafficking and biogenesis associated)
- HIGD1B (HIG1 hypoxia inducible domain family member 1B)
- CAPN10 (calpain 10)
- CA12 (carbonic anhydrase 12)
- CCT6A (chaperonin containing TCP1 subunit 6A)
- ATP5MJ (ATP synthase membrane subunit j)
- EBP (EBP cholestenol delta-isomerase)
- HROB (homologous recombination factor with OB-fold)
- ACTB (actin beta)
- ALPK1 (alpha kinase 1)
- CAPN1 (calpain 1)
- GNG5 (G protein subunit gamma 5)
- LHCGR (luteinizing hormone/choriogonadotropin receptor)
- ACOT13 (acyl-CoA thioesterase 13)
- CLDN9 (claudin 9)
- DPYD (dihydropyrimidine dehydrogenase)
- CD84 (CD84 molecule)
- OXCT1 (3-oxoacid CoA-transferase 1)
- ITGB5 (integrin subunit beta 5)
- EGFR (epidermal growth factor receptor)
- FOSL2 (FOS like 2, AP-1 transcription factor subunit)
- DDX41 (DEAD-box helicase 41)
- GPATCH3 (G-patch domain containing 3)
- ARHGAP28 (Rho GTPase activating protein 28)
- NAXD (NAD(P)HX dehydratase)
- AJAP1 (adherens junctions associated protein 1)
- ARID5B (AT-rich interaction domain 5B)
- NOTCH1 (notch receptor 1)
- ART1 (ADP-ribosyltransferase 1)
- C2CD2 (C2 calcium dependent domain containing 2)
- CA14 (carbonic anhydrase 14)
- COA1 (cytochrome c oxidase assembly factor 1)
- BTN3A1 (butyrophilin subfamily 3 member A1)
- CCNA2 (cyclin A2)
- CLPX (caseinolytic mitochondrial matrix peptidase chaperone subunit X)
- SYK (spleen associated tyrosine kinase)
- DSG2 (desmoglein 2)
- DNAJC6 (DnaJ heat shock protein family (Hsp40) member C6)
- DAXX (death domain associated protein)
- RAP1GAP (RAP1 GTPase activating protein)
- ATM (ATM serine/threonine kinase)
- PIK3R3 (phosphoinositide-3-kinase regulatory subunit 3)
- ARMC8 (armadillo repeat containing 8)
- PSME2 (proteasome activator subunit 2)
- PTGDR (prostaglandin D2 receptor)
- GNAI2 (G protein subunit alpha i2)

Down-regulated or lower (54):
- ABCA5 (ATP binding cassette subfamily A member 5)
- ABCA6 (ATP binding cassette subfamily A member 6)
- ABHD2 (abhydrolase domain containing 2, acylglycerol lipase)
- ACAA1 (acetyl-CoA acyltransferase 1)
- ADAM23 (ADAM metallopeptidase domain 23)
- ADM (adrenomedullin)
- AGFG2 (ArfGAP with FG repeats 2)
- ALX3 (ALX homeobox 3)
- ANXA11 (annexin A11)
- AQP1 (aquaporin 1 (Colton blood group))
- ARHGAP25 (Rho GTPase activating protein 25)
- ARSJ (arylsulfatase family member J)
- ATP2B3 (ATPase plasma membrane Ca2+ transporting 3)
- ATP2C1 (ATPase secretory pathway Ca2+ transporting 1)
- AURKA (aurora kinase A)
- BBIP1 (BBSome interacting protein 1)
- CA4 (carbonic anhydrase 4)
- CACNA1I (calcium voltage-gated channel subunit alpha1 I)
- CARMIL1 (capping protein regulator and myosin 1 linker 1)
- CCN2 (cellular communication network factor 2)
- CDC40 (cell division cycle 40)
- CHMP6 (charged multivesicular body protein 6)
- CLEC7A (C-type lectin domain containing 7A)
- CREB1 (cAMP responsive element binding protein 1)
- CTNNA1 (catenin alpha 1)
- DDIT4 (DNA damage inducible transcript 4)
- DDX31 (DEAD-box helicase 31)
- DPP6 (dipeptidyl peptidase like 6)
- DRAM1 (DNA damage regulated autophagy modulator 1)
- DTX2 (deltex E3 ubiquitin ligase 2)
- EDA (ectodysplasin A)
- EHBP1 (EH domain binding protein 1)
- EIF5A (eukaryotic translation initiation factor 5A)
- ERVMER34-1 (endogenous retrovirus group MER34 member 1, envelope)
- FAM149B1 (family with sequence similarity 149 member B1)
- FAM153A (family with sequence similarity 153 member A)
- HBB (hemoglobin subunit beta)
- HDAC6 (histone deacetylase 6)
- HLA-DRA (major histocompatibility complex, class II, DR alpha)
- HOOK1 (hook microtubule tethering protein 1)
- IFNA2 (interferon alpha 2)
- IGFBP1 (insulin like growth factor binding protein 1)
- IPO7 (importin 7)
- LPGAT1 (lysophosphatidylglycerol acyltransferase 1)
- NALF1 (NALCN channel auxiliary factor 1)
- NIPSNAP1 (nipsnap homolog 1)
- NRAS (NRAS proto-oncogene, GTPase)
- RAB11FIP2 (RAB11 family interacting protein 2)
- RGS10 (regulator of G protein signaling 10)
- SH3BP5 (SH3 domain binding protein 5)
- SMNDC1 (survival motor neuron domain containing 1)
- STK38 (serine/threonine kinase 38)
- TCERG1 (transcription elongation regulator 1)
- TIMM9 (translocase of inner mitochondrial membrane 9)
